Organism: Homo sapiens
Source: Harmonizome dataset LINCS L1000 CMAP CRISPR Knockout Consensus Signatures
Set type: gene perturbation
Association: gene-gene associations by differential expression of gene A following perturbation of gene B
Measurement: gene expression by L1000 assay

Increased expression (250):
SPRED2, CDC20, MT1X, MT1G, MT1H, MT1E, PRKCA, RPS4Y1, MT1HL1, CXCL13, TXLNA, RRBP1, MT1F, XPO7, MT2A, STXBP2, SFRP1, TFPI2, PNMA2, IGFBP6, SCG5, RCAN1, RNF167, TNS3, NAV2,
KCNJ16, PDE8B, UBR4, IGFBP5, COCH, SLC24A3, NEFH, MICAL1, MAOA, FKBP11, ABAT, HERPUD1, SCN3A, MT1M, CCL19, SSBP2, POU2AF1, CRISPLD2, OLFM4, CST3, JCHAIN, PTCH1, STK32B, HSPB1, KANK2,
SNAP25, KDM5D, PEG3, DLK1, CD79A, MAGED1, TGFB1I1, BTG2, ITGA3, CTPS1, WDR7, GPRC5B, CD3E, SERPINA1, SLC39A14, MAOB, ADCY9, WWOX, EIF1AY, NEFM, CXCR4, SERPINE2, IMPDH2, SOBP, SND1,
IRS2, LONP2, TLE4, TGM2, C1S, LCK, PER1, ATF5, PLIN2, C1R, PBX1, CSGALNACT1, MAP4K4, CCL5, ABCC3, TNIK, CHGB, RNF144A, CXCL5, DIPK1A, MINK1, BCHE, COL9A2, DDB2, TNFAIP3,
CRABP1, SRPX, TBC1D4, PHLPP1, NUCKS1, GRIA2, SETBP1, RBKS, BABAM2, PRKCQ, FOSB, CDH17, TSPAN7, SOCS1, FOSL2, MAZ, MZB1, BTN3A2, IGFBP4, CSRP1, GALNT10, EMP3, NF2, PRUNE2, GPD1L,
PNMA8A, PLCB4, MAVS, NPY, EIF4B, PYGB, TM9SF3, PEG10, KLF9, CAPRIN2, TUBB2B, RELB, WDR45, TSPAN4, SYNE1, WDR13, GPRASP1, FKBP10, ZC3H4, ADRB2, EPHB2, ZFP36L2, TADA2A, MYT1L, TSPYL2,
NBL1, CD3D, ZNF91, SMAD2, NUCB1, SYT1, LGALS3BP, ENTPD4, CPS1, SLC26A2, BCL2L1, RETREG3, HDLBP, WT1, SLC22A3, PDE10A, TRIM28, ZBTB16, SF3A1, SMARCD2, TBL1X, CTSE, TSPYL5, FUCA1, XPNPEP1,
NID1, SH3GL2, ITGAV, IL2RG, DCAF11, NANS, AMPD2, ICAM2, HMGCS1, PTPRCAP, GJA1, TTI1, RHOB, SLC39A4, SIDT2, PLCB3, PTPRA, PLEKHA5, ABL1, GSDME, INTS3, TNFRSF10B, H1-0, LAMB1, SLCO1B3,
JADE1, DDIT4, FAXDC2, EPAS1, COL4A3, ZFP36, FKBP9, TATDN2, ACADVL, TNFSF13, YLPM1, TYMS, HAND2-AS1, SPOCK2, BASP1, GPM6B, KHSRP, HGSNAT, TIMP4, PIP5K1B, COPS7A, PEF1, GRWD1, CD93, TAPBP,
NFAT5, FANCL, SF3A3, CD81, NMNAT2, GTPBP1, CHMP4A, CTSB, TGFBI, MTMR11, MAF, ZBTB38, SCMH1, SMTN, WWP2, NARS1, GPX7, CDC25B, NBAS, SPOCK1, TNS1, GNA11, CYRIA, CHD8, NDRG3

Decreased expression (249):
CHAC1, RGCC, CLEC2B, MAP7, TACSTD2, ATF3, FABP5, S100A10, F2RL1, FABP4, XIC, CXADR, FDX1, ANXA1, TMEM126B, COL10A1, KRT23, TMEM70, MECOM, CXCL8, HOXC6, LY96, DCK, EVI2A, TXN,
CA2, TFRC, FZD6, ELOC, H1-2, RTN2, MNAT1, MOB4, CXCL14, CLIC5, ANXA3, ADIPOQ, S100A9, GREM1, PLEKHF2, SDC2, PLIN1, NCK1, EGR2, CLDND1, SCGB2A1, CHI3L1, SPON1, DNAJC15, SLC38A2,
INHBB, NUDT9, COMMD10, MPC2, CYP4B1, LSM5, S100A2, CSRP2, CAPZA2, SPP1, GPR37, GET1, MYO1B, ZNF395, HEBP2, MMP10, CEL, ARMC1, IFT57, ACOT13, PLPP2, GGH, RCN2, ITGA6, POLR2D,
CNIH4, CGRRF1, CALD1, RNFT1, TMSB15A, CFAP20, ADO, CREG1, CD55, TOB1, GTF2A2, TRAM1, MTX2, EMP1, CST6, SEPTIN10, MAPK6, PTS, PKP2, ADM, ALDH3A2, FST, SMPDL3A, PPA1, COL1A2,
SLC1A3, COMP, TMPRSS4, BHLHE41, G0S2, EEF1E1, LYPLA1, KRT13, ASNSD1, PSMA3, HSPE1, TFDP1, CSTA, RPA3, SERPINA5, STX3, PLAAT3, KRT19, CYB5R4, MAD2L1, FBXL12, MPZL2, CDS1, PSMA1, RAB4A,
RAB9A, PSMA7, PTN, TMEM14A, TPD52, CRYZ, POLR2K, ATP6V1G1, PERP, ASF1A, RIDA, CD36, PODXL, TAGLN2, ENY2, TSPAN1, SPATS2L, RSL24D1, CCN2, WSB1, KLK7, COXFA4, LRRC15, PSMA6, SCARB2,
H2BC9, PCSK6, ATP5F1C, CHMP5, HK2, CEBPA, DUSP11, MDFIC, SLPI, IMPA1, HAT1, SLC38A6, SRP14, ESRP1, WLS, SAR1B, LIMCH1, LAMTOR3, ERBIN, CALML3, GLT8D2, TIMM8B, ST14, SKAP2, SRSF10,
CSGALNACT2, FOLR1, STX7, METTL5, MRPS28, RAB25, IGF2BP3, COL3A1, NRBF2, NDUFB6, GPM6A, LYN, ATP5MG, TM2D1, HBB, SPINK1, HIGD1A, EDN1, CELSR1, DEFB1, RAD51AP1, S100A8, TM7SF2, GLRX, PLAU,
ADH1B, CREB1, CALML5, CSTB, GLRX3, H2AC6, ASPN, C3orf52, RNASE1, PSMD10, COX7A2, APOE, FOXG1, NDUFB5, HSBP1, ATP6V1C1, HINT1, GALNT3, CD48, CCNA2, SC5D, TYROBP, COMMD8, HOXB7, PAPSS1,
TBCA, CASP4, FOXC1, TAF9, TSPAN6, EIF4G1, PAWR, HSP90AA1, SGK1, STK17A, SST, CRIP2, HSPA4, SPRR3, NDUFS4, GUSBP3, KLK6, ELF3, KLHL7, YTHDF1, ASNS, LOXL1, B3GNT2, C21orf91

Set: PIK3CD
phosphatidylinositol-4,5-bisphosphate 3-kinase, catalytic subunit delta. Phosphoinositide 3-kinases (PI3Ks) phosphorylate inositol lipids and are involved in the immune response. The protein encoded by this gene is a class I PI3K found primarily in leukocytes. Like other class I PI3Ks (p110-alpha p110-beta, and p110-gamma), the encoded protein binds p85 adapter proteins and GTP-bound RAS. However, unlike the other class I PI3Ks, this protein phosphorylates itself, not p85 protein.[provided by RefSeq, Jul 2010] (NCBI Entrez Gene Database, 5293)
Link: https://ncbi.nlm.nih.gov/gene/5293
